Matar25 Lncrna Tensin1 Impact GSE142169 1
Mus musculus, Enrichr library RNAseq Automatic GEO Signatures Mouse

Study: GSE142169
Set type: genes differentially expressed between conditions of a GEO RNA-seq study

Up-regulated or higher (250):
Oaz1, Fasn, Pigt, Timm17a, Actb, Srrt, Steap3, Tuba4a, Hnrnpl, Smpdl3b, Zgrf1, Gm10123, Prpf31, Pitpna, Pfkl, Hnrnpab, Erh, Mcm2, Uqcr11, Tnfrsf23, Pcsk6, Gmppb, Chst12, Srebf1, Taf10,
Tmem109, Epn1, Yif1a, Tubb6, Ldha, Lsm3, Eme1, Gm15387, Psmd13, Kif20a, Gusb, Gcat, G6pdx, Rrm1, Tpi1, Dnmt1, Med28, Tmem258, Gpkow, Orc1, Mrpl41, Ipo9, Mcm7, Snrnp25, Rrm2,
Hcfc1, Tssc4, Gart, Eif4g1, Tyms, Ruvbl2, Pola2, Sumo2, Atp5pf, Actn4, Tubb2a, Mcm3, Rad54l, Bax, Mrpl42, Tubb2b, Atp5me, Ung, Slc25a5, Nup133, Cdc6, Fen1, Prmt1, Rab5c, Med14,
E2f8, Pomp, Ccne1, Aif1l, Anapc15, Rmi2, Tubb4b, Eif3l, Ankrd9, Dhx9, Uhrf1, Ap2a1, Hnrnpd, Zan, Arpc3, Snrpd1, Smo, Coxfa4, Timm50, Emc10, Nsun2, Slbp, Tacc3, Rpa2, Phb1,
Shmt1, Ahcyl, S100a4, Psma2, Usp9x, Tuba1b, Map2k2, Ppp5c, GM20390, Dpf1, Ankle1, Galk1, Psmd2, Dcaf15, Mis18a, Hspbp1, Mcm5, Cox6b1, Pfas, Fundc1, Mcm4, Ca5b, Arhgdia, Cdca5, Nomo1,
Me2, Cdk2, Pcna, Gm9761, Psmd1, Slc35a4, Dpp3, Vcp-rs, Hspa8, Ercc6l, Acly, Fabp5, E2f1, Mybl2, Pqbp1, Uchl5, Alyref, Ints1, Dock8, 2200002D01Rik, Pold2, Cct5, Pole, Gm14296, Dut,
Tomm22, Gm15459, Dck, Scamp3, Gm10241, Dipk1b, Uba1, Tfrc, Hells, Exo1, Mad1l1, 1810009A15Rik, Nup107, Cpd, Mki67, Chaf1a, Gm13493, Mtfr2, B630019K06Rik, Slfn9, Eif5a, Gpd1l, Brca1, Lgals1, Mif,
Nup85, Ugdh, Actg1, Nup155, Pold1, Trappc1, Myb, Psmc4, Dna2, Eif4a-ps4, Gm10146, Tomm6, Dnajb11, Polh, Atp5mk, Paxip1, Ccp110, Ndufs8, Clspn, Snrpd2, Tpgs2, Mrpl18, Nhp2, Coq7, Chtf18,
Snrpd3, Chaf1b, Cad, Melk, Rbm3, Gmnn, Grwd1, Lamtor1, Tbc1d25, Calm3, U2af2, Ftsj1, Plp2, Ndufb8, Tmem238, Bltp2, Timm17b, Mrpl16, Smarca4, Sephs2, Skp2, Gamt, Cep250, Dctpp1, Suv39h1,
Fanca, Axl, Ddx3x, Cox6c, Tmem97, Wdr6, Nudc, Hars1, Ppia, Tnfaip3, Mbd3, Nme1, Slc25a10, Cdc7, Abracl, Pim2, Lrrc59, Apeh, Ppil1, Prpf8, Prdx6, Gm6166, Ranbp1, Tubb5, Fads2

Down-regulated or lower (250):
Galr2, Ass1, Azin2, Acot2, Zfas1, H2-Ab1, C9orf72, Gtpbp2, Tmem87a, Stk40, Pcf11, Clu, Soat2, Ca6, Bach2, Ppm1j, Cd46, Strbp, Snhg16, Cplx2, Klf3, Arhgdib, Ino80, Eif1, Clk1,
Fgfr3-ps, Chka, Cnksr1, Ppef2, Dcaf5, Ncoa1, Plekhg3, Slc1a4, Elavl3, Rock2, Tmem87b, Dusp16, Slc3a1, Dapk1, Pnrc2, Tnik, Dennd4a, Eif4ebp1, Ttc17, Dmtf1, Vrtn, Slc38a7, Lmbrd1, Clic4, Ghitm,
Mknk1, Gadd45a, Pcnx1, Rbms1, Zcchc7, Ago4, Prelid3a, Klhdc1, Dennd1a, Arl14ep, Matk, Ttll3, Tsc22d1, Trim46, Osbpl2, Selenbp2, Ndrg1, Gphn, Map3k2, Unc93a2, Rnd3, Gmpr, Lemd2, Luzp1, Camk2n1,
Slc13a2, Gm43058, Niban3, Trim33, Mmp23, Gch1, Bbc3, Irs2, Mycbpap, Dusp11, Pithd1, Tmem200b, Rnf166, Hrk, Ciart, Tgfbr3l, Atad2b, Kdm4a, Ppm1a, Pde7a, Prr36, Mgat4f, Cyb5r1, Fchsd1, Zfr2,
Klhl26, Tet3, Morn1, Spag6, Irf2, Ints6, Akna, Entpd2, Abtb2, Leprotl1, Ccnl2, Lef1, Nat14, Acvr2a, Atxn7l1, Rbm39, Zbtb10, Unc13b, Dync1li2, Chd2, Ccdc174, Ca15, Nek1, Cry2, Cacng4,
Ppp1r15a, Enox1, Stx1a, Fermt1, Adra1b, Flrt1, Frmd6, Ern1, Cry1, Nol4l, Stbd1, Camta1, Arhgef2, Zfyve9, Tmem268, Letm2, Il17ra, Enkur, Nf1, Man1c1, Kcnn1, Flrt2, Cebpg, Rhbdd1, Bcl2l2,
Tmem52, Acsl6, Gm20518, St7l, Mob3c, Thap3, Hhipl1, Ddit3, Adgra1, Col11a2, Tbpl1, Slc25a25, Dnhd1, Atf3, Catsper4, Tafa3, Dthd1, Phospho2, Ccr10, Bbs4, Dcdc2a, Tmem121b, Ccdc24, Ralgapa1, Mideas,
Napb, Cth, Gpat3, Zhx2, Samd5, Arhgap5, Zyg11b, Col20a1, Prkcg, Spock2, Iars1, Txnip, Sds, 0610030E20Rik, Per2, Them4, Aff1, Trabd2b, Zmym6, Gm16378, 9930111J21Rik2, Masp2, Gm8597, Jag1, Gnpnat1,
Tut4, Gsk3b, Ptprj, Mthfr, Patj, Angptl6, Mylip, Glce, Tbc1d12, Vegfa, Tnfrsf25, Afap1l2, Mrgpra1, Mfap1a, Sesn2, Ormdl3, Serpinf1, Ttll2, Foxo1, Cdh3, Ssc5d, Agap1, Spring1, Tcp10c, Clcn3,
Zc3h6, Vamp2, Slc7a11, Col1a1, Hapln4, Cept1, Ric1, Slc25a33, Arid5a, Xpot, Arhgap10, Baiap2l1, Chst7, Ovgp1, Plekha5, Perm1, Nfil3, Map2k6, Smagp, Itgb8, Tmem266, Cftr, Zbtb26, Tmco4, Sos2
